Organism: Homo sapiens
Source: Harmonizome dataset NIBR DRUG-seq U2OS MoA Box Gene Expression Profiles
Set type: drug perturbation
Association: gene-drug perturbation associations by differential expression of gene following drug perturbation
Measurement: gene expression by RNA-seq

Increased expression (4):
- UBD (ubiquitin like modifier D)
- RPL28 (ribosomal protein L28)
- SPCS1 (signal peptidase complex subunit 1)
- MYL2 (myosin light chain 2)

Gene list: CB-01-MR53_1uM
Dose=1uM, Firategrast, Integrin alpha4beta7 (LPAM-1) Antagonists;Integrin alpha4beta1 (VLA-4) Antagonists targeting ITGA4 (Novartis, 9935681)
Link: https://pubchem.ncbi.nlm.nih.gov/compound/9935681
